Organism: Homo sapiens
Source: Enrichr library LINCS L1000 Chem Pert Consensus Sigs
Set type: genes differentially expressed after treatment with a drug or compound
Resource: https://maayanlab.cloud/sigcom-lincs/#/Download

Up-regulated or higher (247):
ABCC3, ABLIM1, ACACA, ACAT2, ACOT9, ACSL3, ADIPOQ, AKAP1, ALDH1A2, ALDH1A3, ALDOC, ALOX5, ANKRD10, ANPEP, ANXA5, APLP2, ARHGAP29, ARHGEF3, ASPH, BAMBI, BIK, BLNK, BTG2, C2CD5, C3,
C5AR1, CADPS2, CALML3, CAMK2N1, CAPN2, CARMIL1, CAST, CBS, CCDC69, CCNG2, CCNL2, CD52, CD86, CD93, CELSR2, CES2, CFB, CHN2, CHST15, CLDN8, COL15A1, COLEC12, COX6C, COX7B, COX7C,
CRABP2, CRNN, CST3, CTSK, CUX2, CX3CL1, CXCL1, CXCL2, CYBB, CYP51A1, DBI, DDAH1, DEFB1, DHCR24, DHCR7, DHRS3, DIO1, DNAJC12, DUSP22, DUSP5, EBP, EFNB3, EFR3A, EIF4B, EIF5A,
ELOVL6, ERG28, EXT1, FABP4, FADS1, FASN, FDFT1, FGFBP1, FHL1, FUCA1, GALNT7, GM2A, GNAS, GPD1L, GPRC5A, GPX3, GRB7, GREB1, GSDMB, GSDME, GTF2IRD1, HBP1, HERPUD1, HMG20B, HMGA1,
HMGCR, HMGCS1, HNMT, HSD17B7, IDH1, IDI1, IFIT1, IGFBP1, IGSF6, IL17RB, IL1RN, INSIG1, KANK1, KAT6B, KCND3, KCNJ16, KCTD3, KRT14, KRT18, KRT6A, LDLR, LIMCH1, LIPA, LPP, LSM5,
LSS, MACF1, MAFB, MAOA, MARCKSL1, MGLL, MOCOS, MREG, MS4A1, MS4A4A, MSMB, MSMO1, MST1, MTF2, MTMR11, MYH11, MYO5C, NAV2, NEBL, NEU1, NFIB, NINL, NMU, NOVA1, NPEPL1,
NSDHL, NT5E, NUPR1, OAS1, OGN, PANK3, PAPSS2, PBX1, PDE8B, PDLIM1, PEG3, PGAP3, PI3, PITX1, PLA2G2A, PLAT, PLEKHA5, PLXNA1, POLR1C, PPL, PROM1, PTGIS, PTPRD, PTPRE, PTPRK,
PXMP2, RBM47, RBPMS, RGS5, RIN2, S100A14, S100A2, S100A7, SAT1, SC5D, SCAND1, SCD, SDCBP, SERPINA3, SERPINB2, SERPINB5, SERPINF1, SETBP1, SFRP1, SGK1, SGPL1, SH3GLB2, SHTN1, SLC16A6, SLC24A3,
SLC25A1, SLC2A10, SLC2A6, SLC7A7, SMPDL3A, SOBP, SORBS1, SORD, SOX9, SPON2, SPRED2, SPRR1B, SPRY1, SQLE, SRC, SREBF2, ST3GAL5, STK39, SULT1A1, SVIL, TAF1D, TAPBP, TBC1D9, TBL1XR1, TF,
TGFA, TKT, TM4SF1, TMC5, TMEM135, TMEM97, TMT1A, TOX3, TPCN1, TRIOBP, TRPS1, UCP2, UGDH, VAT1, VCAN, VCL, VDAC1, ZBTB20, ZIC1, ZNF24, ZNF706, ZNF91

Down-regulated or lower (248):
ACOT7, ADGRG2, ADGRL2, AKIRIN1, AKR1C3, ALOX5AP, ANKRD11, ANO3, ATP1A1, AURKA, AUTS2, B3GNT2, BAG5, BEX3, BGN, BRD4, BTBD3, BTG3, CA12, CALCA, CCDC92, CCN2, CCNB2, CCNE1, CCT7,
CD40, CDC20, CDC42EP3, CDCA8, CDKN3, CEBPZ, CFAP20, CFTR, CGRRF1, CHGB, CHI3L1, CHST1, CLC, CLDN4, CLDND1, CLU, CNPY3, COL1A1, COL1A2, CRIP1, CRIP2, CRISP3, CSGALNACT1, CTPS1, CTSD,
CXCL10, DBF4, DDHD2, DDX10, DGUOK, DLC1, DLGAP5, DLK1, DNM1L, DOCK10, DYRK3, EDN1, EDNRB, EFNB2, EGR4, EIF4A3, ELANE, EMX2, ENC1, ENO1, ENPP2, EPCAM, ESR1, EXT2, F2RL1,
FABP5, FBLN5, FCER1A, FGA, FKBP1B, FOCAD, FOLR1, FRZB, GALC, GATA2, GCH1, GCLM, GGH, GLG1, GLRX5, GNAI1, GPN1, GPX7, GRWD1, GULP1, HBD, HDAC2, HLA-DQA1, HLA-DQB1, HOXB2,
HOXB7, HOXC10, HOXC6, HSPA1A, HSPH1, ID1, ID2, ID3, IDH3A, IDO1, IFRD1, IL13RA2, IL1R1, IL2RG, ILF2, IMPA2, ITGA6, ITGB1BP1, ITGB2, ITM2C, JAM3, JCHAIN, JMJD6, KCNE4, KDM3A,
KIF5B, KLF10, KLHL9, KPNA2, LAMA4, LAMP5, LGR5, LIMS1, LMNA, LMNB2, LPAR1, LY75, LYPD1, MAP1A, MAP4K5, MELK, MLLT3, MNAT1, MRPL9, MYBL1, MYBL2, NAA15, NDEL1, NECTIN3, NEDD4,
NEDD9, NFATC3, NID2, NKG7, NOTCH1, NPR3, NR2F6, NR3C1, NRCAM, NSF, NXF3, ODC1, OXCT1, P3H1, P3H2, PCNA, PCSK1, PER2, PIN1, PKP2, PLAGL1, PLK2, PLS3, PNO1, PPID,
PRC1, PRKACB, PRPF4, PTGDS, PTGER2, PTGER4, PUF60, PWP1, RAB11FIP2, RANBP6, RCAN1, RLF, RNF144A, ROCK2, RPS4Y1, RRS1, RUNX3, S100A8, SCG2, SCGB2A1, SCGN, SERPING1, SH3BP4, SH3YL1, SIVA1,
SLC25A14, SLC26A2, SLC2A1, SLC2A3, SLC30A1, SLC3A1, SMCHD1, SNAP25, SNX7, SOCS5, SOX17, SPOCK2, SPP1, SRGN, SST, SUCO, TAB2, TACC1, TASP1, TBX2, TCIM, TCP1, TENT5A, TENT5C, THY1,
TIPARP, TMED3, TMEM47, TMPO, TNFRSF21, TPRKB, TRPA1, TRPV2, TSLIG3A, TSPAN13, TSPAN5, TTC27, TTC28, TUBB3, TUBB4B, TUBB6, TUFT1, TYMS, UBR7, UVRAG, VCAM1, VRK2, YME1L1

Set: NNC-05-2090
